Set: BRD-A05956997
Species: Homo sapiens
Database: Harmonizome dataset LINCS L1000 CMAP Chemical Perturbation Consensus Signatures
Set type: small molecule perturbation
Association: gene-small molecule associations by differential expression of gene following small molecule perturbation
Measurement: gene expression by L1000 assay

Increased expression (181):
TRIM29 PIGV GPR32 RABGAP1L PTGES STEAP4 CC2D2B HYI SNCA ALG12 FBXO7 PF4 CYP7B1 SOCS2 BASP1 COX16 LINC01565 MEPCE HBD MLH3 TTC27 STS SLITRK5 DALRD3 EIF3G
ZBED1 CSTA BABAM2 LIN7A TTC38 ABHD14A YARS1 MTG1 PARN PDGFD HACL2 PNPLA4 ZFX KHNYN MPP3 DACH1 RNF220 BRD3 EIF2D KRT5 COL16A1 URB1 LCN2 SLC25A13 SLC66A2
YJU2 PPBP TECTA SGF29 C11orf68 KEAP1 TSKU SCN1B ALMS1 ARB2A CCNB1IP1 COX15 RMND5B PDE5A FBRS IL5RA CLCN4 SMAD3 DRG2 PIGQ RERGL KYNU PLA2G6 UPK3A CCDC106
SORBS3 ALDH3A2 ARPC4 TOP3A MMP13 FST PACS2 SLC26A4 DNAJB12 GRWD1 COCH CAPRIN2 ACP6 S100A12 HHIPL2 MAN2C1 RUNX2 ZHX2 CD1D PTEN AHSP EIF4E USP22 PEX10 TGFB1I1
STXBP2 KCNAB1 BCL2L1 CCN5 NUDT4 ZNF358 TAGLN RPP30 NUP155 PPP4R1 KCNA5 SHLD2 BCL2A1 FHIT SLC25A16 DXO NUP62 BMP2 TIMM22 CYP24A1 P3H4 TGFBRAP1 SCLY C5 KCNJ3
KRT38 GPR135 SEMA3F AARS1 IL1RN LAMB2 SYTL2 ACADL ALDH3A1 NBAS UTP20 EXOC3 ZDHHC4 IRX5 EPHA2 DDRGK1 JADE1 PPP1R26 ZNF785 KLF1 EPS8L1 MAP3K20 TMEM209 ADARB1 ROBO1
PRLR TTC12 CNNM3 H1-0 RNASEH2B TRAPPC12 SIL1 HOXC10 SMYD5 DKK1 PDGFRL GLB1L DVL1 CHKB SLC44A4 OMD SERPINF2 KRTAP5-9 PHLPP1 CNOT9 POMGNT1 STK11 PHF11 HBQ1 DPM2
CCDC6 PHB2 SLC22A3 RIPK1 YIPF2 MCM5

Decreased expression (197):
TOB1 ANKS1B PGRMC1 CAMK2G HELZ MFN1 MED1 CCT2 NTSR2 FILIP1L ZNF778 MMP26 SDHB SLC25A5 CFAP20 GNAI3 CLIC4 MAPK9 WASHC5 UQCRC2 SOX17 AKTIP SEC62 KHDC4 MCM2
PSMD11 HIBCH KLK8 PI4KA ATP5MC3 RNF114 HDHD5 ANKS1A SYPL1 CYCS EZH2 MEG3 KIF5B IFT57 ZDHHC13 B2M MAGOH CLDND1 FH KCNN3 PDE6D ITM2C COPB1 PDCD5 DLG1
PUM1 EFCAB14 OSTF1 ABT1 DYNC1I2 AHCYL1 UBXN7 SIRT4 SERPINA6 OSBPL11 GINS4 DNAJA2 ATXN1 STAT3 RANBP9 MPC2 NOLC1 UGT2B17 ATP1B1 FOXL2 COX6C SKAP1 ENPP2 PCDHA3 KLK7
LRRC59 RGCC DGKG SPTLC1 ASRGL1 HIPK1 RAB1A MECOM NEK7 CSGALNACT2 PTH2R STK17A PHKB NDUFB4 ACAP2 MGST3 SDHD FGF9 DDX25 LYVE1 PNMA8A UBE2H TNNI3 PITPNM1 DUSP14
ATP5F1B LILRB5 ATRN ZNF529 YIPF5 EDN3 CTR9 EIF3M ATAT1 ZNF207 RNFT1 SEC14L1 SCGB2A1 GPR15 RABGGTB COPB2 RSRC2 RALB BRD7 TJP1 JPT1 GDE1 FUBP1 ATP5PD GFOD2
VAMP7 TSHB HNRNPF DDX3Y C2CD2L RASL10A TUT4 AP3B1 LRRFIP1 CALU ZIM2 GNG12 SELENOT CLEC4M FLRT1 HSPA4 MICAL3 MOB4 SLC35B1 ZNF667 WLS LY6H MBTPS1 PLCL1 NDUFV2
KLF6 SF3B1 ZFP36 SIRT6 SCFD1 CD164 CSPG5 MPHOSPH6 CSNK1G1 CREG1 TBCB PTCH1 CWC25 PTPRR PDHB FKBP15 YWHAH SYNGR2 GGA3 PRPSAP1 RBM4 INSL5 GOLGA7 SLC18A2 MOGAT2
WASF3 ECI2 ITM2A PEG3 ILF2 DAP3 SDC3 HGF ETNPPL BAHD1 YWHAB RBMS1 DCAF6 PELI1 EIF4A2 GNS HAND2-AS1 NCOA3 GTF2H1 RAB3A CPT1A OR12D3
